Gene list: ITGA6
Species: Homo sapiens
Database: Harmonizome dataset CM4AI KOLF21J CRISPRi Gene Perturbation Atlas
Description: integrin, alpha 6. The ITGA6 protein product is the integrin alpha chain alpha 6. Integrins are integral cell-surface proteins composed of an alpha chain and a beta chain. A given chain may combine with multiple partners resulting in different integrins. For example, alpha 6 may combine with beta 4 in the integrin referred to as TSP180, or with beta 1 in the integrin VLA-6. Integrins are known to participate in cell adhesion as well as cell-surface mediated signalling. Two transcript variants encoding different isoforms have been found for this gene. [provided by RefSeq, Jul 2008] (NCBI Entrez Gene Database, 3655)
Set type: gene perturbation
Association: gene-gene perturbation associations by differential expression of gene A following perturbation of gene B
Measurement: gene expression by RNA-seq

Increased expression (240):
DNAJC5G CYP4A11 OSR2 SH2D7 MUC5B KCNJ1 SIGLEC9 SCNN1G TLX2 MFAP4 SPINT3 ANKRD34A ADTRP PEAR1 RPL41 IGFL2 CYP2E1 CX3CL1 HCRTR1 DNASE1L2 SEC23B DGAT2L6 HORMAD1 DPEP2 PCDHGB3
NRROS RPL23A PTGER1 CAPG KCNJ8 TMC6 SERTM1 SLC22A9 SLC22A7 LHX6 FAM81B TPH1 DBH NLRP6 TAS2R10 ATOH1 USP50 TMEM72 TMEM79 ZNF324B ACVRL1 ATP8B4 OC90 LRRIQ4 BRICD5
PTK6 FAM216B POPDC2 CIMIP2B SLC1A2 CYP2C8 IQCF3 TMEM40 RASD1 GATA2 DLK2 ZNF683 STARD6 SAMD11 SAA4 RSPH4A TBC1D3L CIMAP2 SHLD3 PEAK3 CFAP276 TENT5D KASH5 FAM237B STING1
PUM3 AANAT DNAAF1 TSPO2 NR0B1 ATP2B3 OR2A7 ELAVL4 OR2A25 CYP26C1 CES1 SYCP2 CCDC116 HMGCLL1 PLEKHG7 ENPP2 CD5 RLBP1 CD300LG FOXI2 FAM186A BARHL1 NR1I3 ACTA1 TNFRSF18
NXPE2 NXPE1 TEX101 PRB2 CAPN11 LILRA2 OR56A3 APOC2 TRIM50 TRIM55 DRD2 HCLS1 CCL15 BCO1 RRH SLC22A24 LRRK2 SH2D4B CD53 TRADD LCNL1 HCRT ARR3 ICAM3 CYP1A1
ERICH6B TYR SLC52A1 PLET1 DCAF6 SFRP4 TEX12 ZNF843 NYX ERVV-2 GPR142 SERPINB3 PLA2G2A TEX29 ADRA2A FCER1G OR52N1 DMRTB1 ORM2 CYP2D6 PAH SAMD9 ZC3H11D UTS2B ANKRD55
TPPP2 TPPP3 MORN5 GDPD4 OTOP3 GNMT NLRP14 PPEF2 ECM1 DNAJC27 TCF21 AQP1 SCGB1A1 RPRD1B SNTN FOXP3 PRR15L LPAR5 GH1 CARNS1 PSORS1C1 POTEF CHRM1 ADIRF WFDC10B
ACKR1 FCN3 SPDYE2B MYF6 IL33 ANGPTL6 RAD21L1 ADAM20 MBOAT4 OR9Q1 PRSS55 SLX1A CASS4 FNDC5 SEPTIN5 PPP3CC IGFBP3 ZNF225 SDS SPIN1 MYO16 BOLL LCN2 CFAP299 PALB2
DDX11 SLC9A7 EMC7 KIF15 BRINP3 RBM46 PAIP2 RAP1GDS1 TAOK1 CKAP4 CDH7 MCAM TYMP GLG1 DENND4B HDAC5 BRD2 BCAS3 SPRTN SRRT SH2D2A MRPL38 CTPS2 SLC35B3 TMEM134
FANCD2 CARD11 PRKD3 KRT7 CLC PEPD BOK IL7 TMEM181 SLC25A29 HYAL3 SIK2 NES ABCC8 UVSSA

Decreased expression (104):
TMEM272, PON3, B3GALT2, CCT6B, SPATA31H1, S100A2, TPPP, ARID5A, NPY, LXN, LKAAEAR1, PGM5, RAI2, ALK, HHEX, MUSTN1, COX8C, PABPC1, EGF, LECT2, ESR1, KCNAB3, MEX3D, RRAGC, GDA,
ATP13A4, BATF2, SERPINB4, VSTM5, DCAF12L1, DYDC1, PTPN20, LLPH, THTPA, B4GAT1, ZCCHC12, CXCR2, FAM163A, LIPA, ZNF768, BCAT2, ITGA6, BARX1, SMOC1, SLC30A9, THEM4, EFCAB5, FAM24B, CCDC39, IGSF22,
DIABLO, CYP2B6, SLCO6A1, CD63, ARPC1B, BEX1, DOCK8, TRIM39, PHB1, TNFRSF12A, PIERCE1, ZNF205, EML5, GOLPH3, PDZD7, PLAC8L1, OXCT1, CTBP2, LAMB2, CEP120, TBC1D2B, IFT70B, TRIM71, GEMIN8, FAM133B,
SAP130, MYL12B, SHFL, PSMC1, PLPPR1, ARL6IP5, ZNF350, CSF1, MAST2, HTT, LIMD2, WNT2B, PKD1L2, USP1, HEATR4, SCO1, SNX2, LYPLA2, HERC3, ZNF74, NPIPB11, OARD1, FUT2, TRIP4, SUV39H2,
CDK18, TTN, ZFTRAF1, SCTR
